# CRCGN014_HEPG2_24H:H03

Organism: Homo sapiens
Source: Harmonizome dataset Carcinogenome Chemical Perturbation Carcinogenicity Signatures
Set type: small molecule perturbation
Association: gene-small molecule perturbation associations by differential expression of gene following small molecule perturbation
Measurement: gene expression by L1000 assay

1-amino-2-methylanthraquinone 39.6 um perturbation at 24 h in HEPG2 (Carcinogenome)

Increased expression (56):
E2F2 NR3C1 ADRB2 CXCL2 CLPX LCN2 ADGRE5 GPER1 INPP4B SFTPB HSD17B11 PPARG TXNRD1 CEP57 UBQLN2 EGF VAT1 RAP1GAP CSK TATDN2 PRKCH MTHFD2 MINDY1 HMOX1 CYCS
ABHD4 MLLT11 IKBKE UGDH RRS1 NOSIP P4HTM GSTZ1 GATA3 SORBS3 CTSL ERBB3 ARHGEF10L BMP4 CDC25B MVP SRC TP53 CHMP6 FOXI1 EIF4EBP1 VAV3 CASQ2 PLS1 BPHL
BDH1 ITIH5 PIEZO1 ABCB6 KCNK1 HDGFL3

Decreased expression (45):
- SLC35F2 (solute carrier family 35 member F2)
- PCNA (proliferating cell nuclear antigen)
- YTHDF1 (YTH N6-methyladenosine RNA binding protein F1)
- HERPUD1 (homocysteine inducible ER protein with ubiquitin like domain 1)
- ZNF586 (zinc finger protein 586)
- ALDOC (aldolase, fructose-bisphosphate C)
- OXA1L (OXA1L mitochondrial inner membrane insertase)
- TLCD3A (TLC domain containing 3A)
- NRIP1 (nuclear receptor interacting protein 1)
- MRPS2 (mitochondrial ribosomal protein S2)
- DNM1L (dynamin 1L)
- TLR4 (toll like receptor 4)
- DNAJA3 (DnaJ heat shock protein family (Hsp40) member A3)
- CDKN1B (cyclin dependent kinase inhibitor 1B)
- KDM3A (lysine demethylase 3A)
- SOAT2 (sterol O-acyltransferase 2)
- RPS4Y1 (ribosomal protein S4 Y-linked 1)
- SMNDC1 (survival motor neuron domain containing 1)
- FAIM (Fas apoptotic inhibitory molecule)
- S100A4 (S100 calcium binding protein A4)
- CNDP2 (carnosine dipeptidase 2)
- LDHD (lactate dehydrogenase D)
- SNX11 (sorting nexin 11)
- TXLNG (taxilin gamma)
- SLC35A1 (solute carrier family 35 member A1)
- CEBPA (CCAAT enhancer binding protein alpha)
- ITFG1 (integrin alpha FG-GAP repeat containing 1)
- TM9SF3 (transmembrane 9 superfamily member 3)
- DDX3Y (DEAD-box helicase 3 Y-linked)
- BHLHE40 (basic helix-loop-helix family member e40)
- EIF2AK3 (eukaryotic translation initiation factor 2 alpha kinase 3)
- ZMIZ1 (zinc finger MIZ-type containing 1)
- ADNP (activity dependent neuroprotector homeobox)
- ST6GALNAC2 (ST6 N-acetylgalactosaminide alpha-2,6-sialyltransferase 2)
- CPSF4 (cleavage and polyadenylation specific factor 4)
- EZR (ezrin)
- TCTN1 (tectonic family member 1)
- SUV39H1 (SUV39H1 histone lysine methyltransferase)
- HMGCS1 (3-hydroxy-3-methylglutaryl-CoA synthase 1)
- FDFT1 (farnesyl-diphosphate farnesyltransferase 1)
- ANKRD40 (ankyrin repeat domain 40)
- TMEM97 (transmembrane protein 97)
- LGMN (legumain)
- NUCB2 (nucleobindin 2)
- IARS2 (isoleucyl-tRNA synthetase 2, mitochondrial)
